Gene list: LJP006 MCF7 24H-AZD-7762-0.12
Species: Homo sapiens
Database: Enrichr library LINCS L1000 Chem Pert
Set type: genes differentially expressed after treatment with a drug or compound
Resource: https://clue.io/

Up-regulated or higher (48):
- CD59 (CD59 molecule (CD59 blood group))
- CDKN1A (cyclin dependent kinase inhibitor 1A)
- CHN1 (chimerin 1)
- CLEC11A (C-type lectin domain containing 11A)
- COBL (cordon-bleu WH2 repeat protein)
- CSTA (cystatin A)
- DDB2 (damage specific DNA binding protein 2)
- DDIT4 (DNA damage inducible transcript 4)
- DNAJC12 (DnaJ heat shock protein family (Hsp40) member C12)
- DRAM1 (DNA damage regulated autophagy modulator 1)
- DUSP1 (dual specificity phosphatase 1)
- EXOSC4 (exosome component 4)
- FOS (Fos proto-oncogene, AP-1 transcription factor subunit)
- GADD45A (growth arrest and DNA damage inducible alpha)
- GLRX (glutaredoxin)
- GRB7 (growth factor receptor bound protein 7)
- HMGN3 (high mobility group nucleosomal binding domain 3)
- ID1 (inhibitor of DNA binding 1)
- IER3 (immediate early response 3)
- IGFBP3 (insulin like growth factor binding protein 3)
- IGFBP7 (insulin like growth factor binding protein 7)
- IL6ST (interleukin 6 cytokine family signal transducer)
- MID1 (midline 1)
- MSLN (mesothelin)
- NPTX2 (neuronal pentraxin 2)
- OLFM4 (olfactomedin 4)
- PAN2 (poly(A) specific ribonuclease subunit PAN2)
- PCCA (propionyl-CoA carboxylase subunit alpha)
- PDGFD (platelet derived growth factor D)
- PHF1 (PHD finger protein 1)
- RARRES1 (retinoic acid receptor responder 1)
- RCN1 (reticulocalbin 1)
- RFX5 (regulatory factor X5)
- RND3 (Rho family GTPase 3)
- RNF11 (ring finger protein 11)
- RPS27L (ribosomal protein S27 like)
- SCNN1A (sodium channel epithelial 1 subunit alpha)
- SKAP2 (src kinase associated phosphoprotein 2)
- SNHG32 (small nucleolar RNA host gene 32)
- SRGN (serglycin)
- TCTA (T cell leukemia translocation altered)
- TNFRSF10B (TNF receptor superfamily member 10b)
- TRIM22 (tripartite motif containing 22)
- UQCRH (ubiquinol-cytochrome c reductase hinge protein)
- VCAN (versican)
- YPEL5 (yippee like 5)
- ZMAT3 (zinc finger matrin-type 3)
- ZNF91 (zinc finger protein 91)

Down-regulated or lower (51):
PEG10 EFS IFRD2 AKR1B10 RGS2 NSD2 MEX3D FBLN1 ELN TIAM1 CAV1 GPC3 LRIG1 SLC16A1 KRT14 CAVIN1 CRIM1 ASPN IL1RN CILP ITM2A MFAP4 FXYD6 FYN FABP4
HMGA2 DYRK2 EGR2 EMP1 MCM4 NIBAN1 FABP5 MFAP5 EGR3 CDC25A MFAP2 ADRB2 PTGER4 TMSB15A AURKB SNX7 CCNA2 AKR1C2 IGF2BP3 TMPO ADH1B JUN ATAD2 LOXL1 CCNE2
ZIC1
